# CRCGN015_HEPG2_48H:E16

Organism: Homo sapiens
Source: Harmonizome dataset Carcinogenome Chemical Perturbation Carcinogenicity Signatures
Set type: small molecule perturbation
Association: gene-small molecule perturbation associations by differential expression of gene following small molecule perturbation
Measurement: gene expression by L1000 assay

propyl gallate 100.46 um perturbation at 48 h in HEPG2 (Carcinogenome)

Increased expression (380):
BNIP3, SPAG4, SERPINE1, FHL2, KDM3A, IER3, ZFP36, TRIB1, INSIG2, MTHFD2, P4HA2, DDIT4, ITGB5, BNIP3L, TRIB3, AARS1, ERO1A, IGFBP3, CDPF1, FAT1, INPP1, P4HA1, EPS8, DUSP6, SLC75A1,
CHIC2, BHLHE40, CASC3, ANO10, LRP10, RBPJ, ZNF862, LOC102724428, EPHA2, ABHD4, ANKZF1, MAPK13, NPTN, ASNS, H2BC21, GRB10, ENO2, BLCAP, LETMD1, GSAP, SHROOM2, GBE1, ATF3, ACAP2, PLOD2,
METTL25B, NPC1, TBC1D3G, ZMIZ1, CARS1, DNAJB2, EGR3, TOX3, SATB1, PFKP, SYNGAP1, ANGPTL4, APOD, IL4R, OXTR, ZC3H12A, ITFG1, SARS1, NCSTN, UBL3, CYP11A1, ARID5A, LIF, YEATS2, ITGA6,
PIK3CA, CTSL, RHBDF1, PPFIA4, CLDN4, LHFPL2, HILPDA, LAMP2, STBD1, QSOX1, DUSP5, TXNRD1, HLA-C, ANKRA2, PLAT, ERMP1, PPP1R15A, MAP1LC3B, BLVRA, PI4KA, YARS1, ADM, TMEM165, MMP8, NLRP4,
GTPBP2, TMEM59, MARCHF3, SMAD3, FAM114A1, NFE2L3, LGALS8, MANBA, TM2D1, RIOK3, TSPAN4, SPG11, APBB1, EDEM1, CST7, RNF43, CDC50A, DSG2, QPCT, GOLGA8A, GADD45B, OSBPL2, CALCOCO1, TNFSF4, CST1,
TNFRSF12A, SLC16A3, IFRD1, SUSD6, HBEGF, MYH9, MED24, GPR137B, ABTB2, GLRX, TUBG2, SQSTM1, CAMTA2, KLHL3, VGLL4, EDN1, MXI1, EGF, GAK, RALGDS, SPTAN1, KEAP1, LY96, ATF4, CPT1B,
PKM, ZNF34, NR4A1, MED15, CTSH, TPCN1, FILIP1L, DRAM1, SLC49A3, SYPL1, GDI1, PACSIN2, TEX14, RLF, CAMK2N1, DUSP2, PYGB, SPATA20, ARHGAP12, ABCA2, FOSB, CEACAM1, CDIP1, GPRC5D, AKTIP,
OLAH, ARHGEF28, PLA2G15, RHBDL1, APMAP, MOSPD1, TNIP1, EMC3, ITGAM, VLDLR, LOC128125814, PHLDA2, RNF103, RBCK1, CEL, SERINC1, FRY, ZNF750, C5AR1, CALML5, MACF1, GCNT3, ITGA2, PLBD1, CD40,
STX12, WIPF2, CYTH4, PLEKHG3, DNMBP, ORAI3, TSC1, ITPKC, TMEM45A, SLC1A5, MAPKBP1, CSF2RA, MAP3K8, HERC1, HSD3B2, PPARD, ALAS1, CRYGB, CEACAM8, STC1, GARS1, TM2D3, NOP53, MCCC1, MYOD1,
FOXI1, ZNF274, SLC7A1, PLK3, PSG2, MAST4, GRAMD2B, NPPA, NR4A2, ATP11B, STAP2, MTMR14, TMEM50A, DENND4B, ANKRD28, IER5, NT5E, CLSTN3, EGLN3, RTN3, WBP2, ZNF133, DDB2, CASS4, MORC3,
CLIP3, MBNL2, NDRG1, CBX4, KLF4, DUSP8, SCPEP1, EMC7, SPG7, HEBP1, LRPAP1, VEGFC, LARP6, CRIM1, ADGRG1, MAN2B2, ZCWPW1, FSHB, ULK1, USP3, SACM1L, COL9A2, HPSE2, TUFT1, DHRS7,
FOSL1, EGR1, SRPK3, HCK, IRF2, YPEL5, RGS16, HLA-A, NFIL3, ACSL5, SH3GLB1, IL10, NFE2L1, SMAD7, PIGG, ATG16L1, UPK1A, FMO5, POF1B, CYP19A1, TMEM184B, TMEM132A, IGF2R, IQSEC1, CCPG1,
PTPRM, LRRN2, APOL1, RAP1GAP, MAN1B1, KLF9, CEACAM5, CARD9, EIF4A2, SH3BP4, PFKM, RNF111, ALDH1A3, BEST1, GNA15, RNF13, CEACAM6, MYO18A, SEMA4A, MAGEA8, ZNF337, KIAA0232, TGM3, SLC26A6, LRRC31,
ISG20, MYOG, IGFBP1, SLC67A1, PHF21A, IL26, ZNF516, BCL2L2, ICAM4, TRPV2, PHKB, FNDC3B, PBXIP1, PERP, FLNC, HLA-B, LAD1, MPIG6B, EZH1, LOC102723713, RAB7A, FGF9, ITGAV, SNAI1, PXDC1,
CD59, CD200, TRPC1, POMT1, PMAIP1, CLIP1, FMNL3, MAFF, FAU, CLTB, UCN, PADI4, POLI, MARS1, TNFSF12, XPC, RPH3AL, CTBS, CLCNKA, CCNG2, ARHGAP5, ATP6V0A4, TNIP2, PRSS53, CDC42EP2,
ATXN1, AHCYL1, GBP2, TMEM74B, CLEC5A

Decreased expression (612):
IL17RB, CDC20, PLK1, CTNNAL1, HEATR1, CCNB1, CIAPIN1, BIRC5, PSME2, OIP5, LBR, FDFT1, CCNA2, PAK1IP1, RFC2, DLGAP5, NUP93, MCM10, HAT1, DEPDC1, STMN1, MCM3, AURKB, KIF20A, EXO1,
NUP85, MTFR1, NEK2, CCNB2, ERCC6L, SPC25, TDP1, HADH, SHMT1, LMNB1, HMGCS1, DDX56, KIF18A, HMMR, UBE2C, LCMT2, SPAG5, PIMREG, HMGN2, NOLC1, TBCE, CENPA, TAF9B, GMPPB, UBR7,
TPX2, BORA, EXOSC9, MTHFD1, TRMT5, CDCA3, TMPO, MAD2L1, TIPIN, RFC3, CASP3, ELOVL6, CENPN, GINS2, PSMG1, DCTPP1, CENPS-CORT, AKR7A2, SDF2L1, FEN1, UCHL5, DHFR, EBNA1BP2, PARP1, MCAT,
MFAP4, PFAS, CDK4, KIF4A, RPA3, CENPE, HSPD1, OSBPL11, H2AZ2, NEIL3, DBF4, KIF11, DHX29, PCBD1, VAV3, SOAT2, RIOX1, CCT6A, DDX10, MCM6, COQ3, TIMM23, THAP11, RUVBL1, KIF22,
TMEM100, KIF14, POLE3, RFWD3, GCSH, PLPBP, USP1, PDSS1, SKA1, WDR76, TTC27, HMGCR, PRPF4, SHCBP1, LSM6, TRIP13, MIS18A, HNRNPAB, ASF1B, MCM4, C5, ENOPH1, TAF5, FXN, SNRPD3,
NANS, GINS4, SNX4, PUS3, UXT, CDCA8, DECR1, NCAPD3, MRTO4, DHCR24, UFM1, MRPL11, MRPL3, URB2, KIFC1, POLR2D, LSM5, ECD, MCM7, KNOP1, G3BP1, GINS3, POP5, SRSF3, SPOUT1,
DHODH, APOO, PSME1, RPAIN, TMEM97, PDF, TXNDC9, NUTF2, NUSAP1, HJURP, KIF23, ADI1, ATP5MC3, PALB2, CHRNA5, RFXAP, NUP62, CYB5B, MSTO1, MRPL19, MCM9, TFDP1, RACGAP1, BRCA1, ETNK2,
LBHD1, SRSF2, CRLF3, LRIG3, PTMA, XPO7, CACYBP, NPY1R, AIMP2, EIF4G1, CISD1, SLC25A1, WRAP53, FBXO5, ISOC2, ALG5, PECR, AKR7A3, NUDC, TOPBP1, PREB, PSMA3, CENPI, TFAM, PYCR3,
GTF3C4, UNG, CDC73, FANCC, ECHDC1, ZWILCH, PBK, DCTN5, HSP90AA1, SHQ1, CETN2, PHKG2, GPR20, PPP1CA, CDC6, GEMIN6, PNPLA3, MCM5, HGH1, NUDT21, RWDD3, CDK2, PNPO, MYBL2, NDUFAF4,
MYL9, POLD3, NFYB, CDKN3, FIRRM, TBC1D10C, SLC25A20, HEMK2, RRP1B, TOP2A, HNRNPF, CDC25C, BOP1, FANCG, NDUFS6, EXOSC8, RIDA, NCAPH, SH3D19, PARPBP, EXOSC2, GDAP1, HMGB1, CCNF, HNRNPU,
RRM1, RCC1, DGKH, LYRM2, TTK, IDE, PM20D1, DDX19A, MKI67, TCP1, TIMM8A, WDR43, POP7, ASPM, TCOF1, NCAPG2, CDCA4, GINS1, AGL, SRMS, CHAF1A, POMK, ZNF696, BAG4, HOXA7,
MCUR1, NUP160, MTPAP, DTD1, HNRNPA2B1, GSDMD, PNO1, MYLK, DCPH1, RABEPK, EI24, NUDT15, APOH, CHEK1, RPN1, SUV39H1, JADE3, PTBP1, NAA15, RPP38, DCXR, XRCC5, LYRM1, CEBPA, HMGA2,
PDE3B, MRPL39, PLK4, HMGN1, NAE1, HSPA8, DNAJC15, DNAJC9, METTL9, IARS2, LIPT1, WRN, TBCCD1, CUTC, PSMD5, SLC37A4, CEP55, HSD17B7, CARHSP1, RAD51D, NLE1, KIF15, ANAPC15, CHAF1B, PSRC1,
MTG1, ODF2, NDC1, VRK1, GTSE1, ENTPD7, ISOC1, DPT, ERH, LDHD, TTF1, RIOK2, SETD6, ASPN, ADISSP, MAT2A, TWNK, RPP30, TMEM11, POLR3E, SSRP1, PPIH, HSD17B10, ASTE1, SNRNP40,
HSPBP1, TOMM22, FADD, CKAP2, BRMS1L, RUVBL2, EZH2, GEMIN2, ST20-MTHFS, GPX4, GART, MRPL58, VAT1, DLAT, BRIX1, PEX26, WDR46, IFT56, NOP56, NME4, CAMKMT, DSN1, MRPS7, BRCC3, NLRP2B,
WDCP, PSMC3IP, ADH5, PSMD1, SLC25A32, CALM1, NSMCE4A, ZMYM1, CDK2AP2, SYNE2, PYDC1, CEBPZ, PSMC3, PALS2, LDLR, DDX52, ERI2, POLA1, TOE1, PAFAH1B2, CFAP298, SNCAIP, SRSF1, CHL1, MTCH2,
SMC3, F9, POLR1G, GFOD1, WDHD1, HACD3, NPM3, ORC6, BCS1L, CNDP2, MED7, NR2F6, COA7, LZTFL1, UROS, CSRP2, NDNF, GATD3, LY86, MSMO1, THUMPD1, NRIP3, NPAT, MGMT, APEH,
NPY, NUS1, CCT5, HMBS, SNRPF, SMARCC1, HNRNPK, LSM2, UBE2V2, HOXA5, SRRD, TIMM17A, ASRGL1, STARD7, GPD1, AGMAT, SFXN1, DHRS4, CSTF2, SEPHS1, MRPL48, NAA10, GFUS, DNAJC3, MAZ,
RPUSD2, DDX1, OCEL1, TIMM10B, MSH6, POLDIP2, FANCI, RBM28, TIMELESS, NSD1, ATAD2, TUBGCP5, CDT1, KIF3A, METTL18, HSPA14, CDC23, TBPL1, MSH2, ARL6IP1, PAFAH1B3, MCMBP, CDV3, SLC10A1, SCD,
CKS2, CBFB, NOL8, ZNF302, GALP, NR2F1, ZSCAN5A, SQLE, NUFIP1, DPP3, CHUK, C8A, GPS2, SURF2, HNRNPR, CSTF2T, AFG2B, STIL, GEMIN4, RMI1, NPM1, ALDH9A1, SYNCRIP, WDR12, THOP1,
CASP6, TEDC2, DNAJC5, ZNF207, KIF18B, ZC3H14, PAXIP1, MBIP, ARHGAP11A, FTCD, NRF1, MGP, SPARCL1, ACOD1, CENPU, GID8, TRA2B, PSME3, SUMF2, RBM3, MRPS31, AFM, NUP37, NCAPD2, CRYZ,
SPA17, NIP7, ITGAE, FTO, SLC5A6, LSAMP, ANP32E, PPIG, OGFOD1, EEF2KMT, PLG, SLC2A2, EDIL3, DHCR7, ARTN, SORD, TIMM10, FANCF, CR2, ZNF184, RBBP5, FOXM1, HNRNPM, UBIAD1, CWF19L1,
SLIRP, MYOC, GIN1, AUNIP, PPP2R1B, PSMA4, CLN6, PRMT1, NUDT1, RBBP9, MANF, SPAST, NID2, HSPA4, RBM25, SSX2IP, PGRMC1, THBS4, SLC7A6, ATG5, SERBP1, PPM1G, ACACB, MRS2, NKAPD1,
SLC25A10, IVD, HSPA5, ASDURF, POLR3K, HYOU1, NUP155, CHMP6, PUF60, PRC1, RRP9, SLC39A7, PGGHG, LYSET, MYZAP, SNRPA1, SPPL2A, CNOT9, CARMIL1, CYP51A1, PPRC1, FLRT3, ECHS1, IDI1, GUF1,
RAB4A, CEP43, CSNK1G2, HELLS, RBM14-RBM4, ZNF668, RRN3, DSCC1, MIS12, GPT, AP4M1, GNL3L
